Gene list: Bcl11B-Deficient Cd4 T-Cells Th2 GSE99598 1
Species: Mus musculus
Database: Enrichr library RNAseq Automatic GEO Signatures Mouse
Study: GSE99598
Set type: genes differentially expressed between conditions of a GEO RNA-seq study

Up-regulated or higher (250):
Acad12, Vgll4, Irgm2, Tdrp, Nr2f6, Nfkbie, Ano10, Iigp1, Ssx2ip, Il2rb, Rhod, Lrrc32, Trim34a, Moxd1, Myo6, Fbxo32, Srsf12, Itgae, Fcer1g, Ncf1, 6030458C11Rik, Gm12185, Oas1a, Fsd1l, Cpe,
2900026A02Rik, Muc1, Apol9b, Dennd3, Itgam, Aif1l, Spns3, Aoah, Osm, Ppp1r3b, Spata6, Ankrd6, Paqr5, Ctsw, Tnfrsf9, Ccdc102a, Aqp11, Osgin1, Agpat2, Fam167a, Pdgfb, Cd27, Hycc1, Garin3, Klhdc2,
Coro2a, Pear1, Gbe1, Nhsl2, Marchf8, Fcrl1, Dtx4, Trim30d, Naprt, Arvcf, Nudt16, Hvcn1, Thtpa, Bmp7, Fes, Rragd, Gpr83, Adgrg5, Osbpl5, Emid1, Fhip1a, Naip6, Rin2, Pim2, Bcl3,
Pde9a, Xdh, Treml6, Itga5, Agtrap, Baiap3, Ap1m2, Tmem198, Abhd12b, Mag, Tnfrsf18, Tcn2, Qrfp, Pglyrp1, Il7r, Spef2, Tha1, Mims2, Sting1, Irf7, Oasl1, Mmd, Fcgr3, Slc22a2, Gpc1,
Cd9, Magi1, Adgra3, Camk2b, Iigp1c, Cd160, Napepld, Mcf2l, Il2ra, Appl2, Nrn1, Irak3, Gstm1, Cemip2, Ccdc74a, Gm17764, Slc14a1, Luzp1, Arhgef3, Crtam, Stx2, Zbtb10, Nrp1, Scarf2, Cd7,
Acoxl, Gvin2, Spaca9, Arhgef5, B3gnt5, Tgfbr1, Tmem243, Gpr15, Oasl2, Glt28d2, Gjb2, Tdrd7, Prkd3, Icosl, Esr1, Cited4, Rgs3, Efhd2, Itgax, Slc2a6, Wdr19, Acot11, Il18rap, Acsl6, Pmepa1,
Rnase4, Cracdl, Ccdc162, Capn3, Syp, Trbv12-1, Atp6v0d2, Ifit3b, Tmem158, Dnah7a, Dgat2, Rora, Serp2, Fgr, Cables2, Erich3, Sele, Smpd5, Gzmc, Rtp4, Apol9a, Afdn, Tnfrsf1b, Itgb8, Serpinb6b,
Vsig10, Ces2c, Ifi44, Pde2a, Nherf2, Mrgpre, Camkk1, Kctd11, Prg4, B4galt4, Emb, Man1c1, Ecm1, Bsn, Adamtsl4, Hopx, Pwwp4a, Abhd15, Pik3r6, Wdfy1, Nfam1, Reck, Ikzf4, Sh3bgrl2, Heyl,
Tgfb3, Mical2, Cmpk2, Itgad, Ccr6, Ifit3, 1600014C10Rik, Pde5a, Dusp18, Gbp5, Mapk12, Tmem254, Ak8, Hs3st3b1, Ganc, Spon1, Plat, Gm4841, Klf2, Cpne3, Orai3, Zfp768, Rbpms, Rbm24, Gbp6,
Cxcl10, Esrp2, Plekhg5, Tlr1, Gbp10, Foxp3, Pnpla2, Ncmap, Nrarp, Tgif1, Cyth4, Epsti1, Slc25a33, Tbx19, Gdpd5, Ckm, Neurl3, Selenbp1, Ly6c1, Gvin1, Ldlrad4, Cd101, Atp8b4, Il18r1, Arl2bp

Down-regulated or lower (250):
Abcb1b, Ache, Ak2, Akap1, Akr1c12, Akr1c18, Alg2, Alpl, Arfgef3, Arpp21, Atat1, Atf6, Atoh8, Atosa, Atp6v0a1, B3gnt9, Btnl2, Cacna1d, Cacng6, Calcrl, Carmil1, Ccl1, Ccn4, Cd19, Cd200r3,
Cd24a, Cd79a, Cd79b, Cd93, Cdc25a, Cdr2, Cecr2, Cfap54, Chid1, Chrna10, Chrnb4, Chst1, Cldn7, Cmah, Cpeb3, Crb2, Creld2, Cryba4, Csf1, Cspg5, Cxcl3, Cyp11a1, Cysltr1, Dcbld1, Dclre1b,
Dennd5b, Deptor, Dhrs13, Dll3, Dmwd, Dna2, Dnajc3, Dok2, Ebi3, Ect2l, Eef1akmt3, Efna5, Ell2, Endou, Epas1, Ero1b, Etl4, Evc, Evi5, Exph5, Eya1, F2rl2, F9, Fads3, Fam240a,
Fcrla, Fkbp11, Fndc3a, Fndc3b, Focad, Gata3, Gata3un, Gfra2, Ggcx, Gm4787, Gm5708, Gnai1, Gnat2, Gorasp1, Gpm6a, Gpr155, Gpt2, H2-DMa, Hapln1, Hc, Hdc, Hemk1, Hid1, Homer2, Hrh4,
Ibtk, Ica1l, Igf2bp2, Igf2bp3, Ighe, Ighg1, Ighv1-18, Ighv1-36, Ighv1-39, Ighv1-4, Ighv1-55, Ighv1-59, Ighv1-62-2, Ighv1-63, Ighv1-64, Ighv1-7, Ighv1-75, Ighv1-80, Ighv12-3, Ighv14-3, Ighv3-4, Ighv7-1, Igkv1-110, Igkv1-117, Igkv1-135,
Igkv10-95, Igkv12-38, Igkv12-89, Igkv14-126, Igkv3-10, Igkv3-2, Igkv3-7, Igkv4-79, Igkv8-28, Il1rl1, Il4, Il5, Il5ra, Il9r, Kbtbd12, Kcnk5, Khdc3, Klhl23, Krt18, Lgals7, Lgmn, LHFP, Lurap1, Maged1, Map1b,
Mboat1, Mcpt1, Mcpt4, Mef2b, Mef2c, Mettl1, Mgll, Mrc1, Ms4a1, Myo5a, Mzb1, Napsa, Nbea, Neil1, Nes, Nfil3, Nos1, Nucb1, Nuggc, Nxpe1-ps, Oit3, Oosp1, Oosp2, Ovol3, Pafah1b3,
Pcyt1b, Pdgfrb, Pik3ap1, Pla2g12a, Plk3, Pon3, Postn, Pparg, Ppfibp2, Ppp2r3a, Ppp3cc, Prlr, Prxl2a, Psip1, Ptgir, Ptpn13, Ptprk, Qpctl, Rai14, Ralgps2, Rapgef3, Reln, Rhd, Rhobtb1, Rnf128,
Sarm1, Sdc1, Sec63, Serpinf1, Shisa8, Siglecf, Six5, Slc12a2, Slc12a3, Slc16a5, Slc16a6, Slc39a11, Slc39a13, Slc39a4, Slc66a2, Slc7a8, Slpi, Smoc2, Smpdl3b, Sostdc1, Sqle, Srm, Srms, Stau2, Stc2,
Stra6, Tanc2, Thbd, Timd2, Tmem150a, Tmem214, Tmem273, Tmie, Tmprss4, Tpst1, Trim80, Ttc13, Ttc19, Upb1, Usp2, Usp44, Vdr, Vegfa, Vezt, Vgll1, Zfp280b, Zfp428, Zfp64, Zfyve28, Zhx3
